# H3K36 Methyltransferase Setd2 Lymphoid GSE131588 1

Organism: Mus musculus
Source: Enrichr library RNAseq Automatic GEO Signatures Mouse
Set type: genes differentially expressed between conditions of a GEO RNA-seq study

Up-regulated or higher (250):
AA986860 Abca17 Abcb4 Abcb6 Abcg2 Abcg4 Add2 Adgra2 Adgrg6 Afap1l2 Amz1 Ank2 Apol8 Arhgef17 Arhgef26 Arhgef40 Arsi Art4 Asns Ass1 Atic Atp1b2 AW551984 B4galt4 BC022960
Bdh1 Bex4 Blvrb Bmp6 Btn1a1 C1qtnf4 C2cd4a Ca13 Ca2 Cacna1c Cacng8 Cadm3 Cadps2 Ccdc150 Ccnb1 Ccne1 Cd200r1 Cd22 Cd276 Cd300c2 Cd300lg Cda Cdc42bpa Cdc6 Cdh22
Ceacam16 Cenph Ces2g Cfh Chaf1b Cited4 Clca3a1 Clcn2 Cldn13 Clybl Cnnm1 Col17a1 Col18a1 Col20a1 Col4a5 Colec12 Cpox Cpq Cracd Cryl1 Csad Cysltr1 Dcbld1 Ddah2 Dennd2c
Dhfr Dmrt2 Dnai7 Dnhd1 Donson Drc8 Dsc2 Dsg2 Dsp Dusp8 Egfem1 Eng Enpp2 Entrep1 Ephb3 Ephx2 Eps8 Erfe Ermap Fam124a Fam78b Fbln1 Fcer2a Ffar1 Fgfr1
Fkbp9 Flt1 Flt4 Foxj1 Fzd10 Fzd8 Gabbr2 Gata1 Gm10232 Gm2a Gmpr Gnai1 Gnpda1 Gprc5c Grb10 Gstm5 Gucy2c Gypc Has2 Hmbs Hpgd Hrh1 Hs3st3a1 Hs6st1 Hs6st2
Hspa12a Hspa9 Ido1 Iffo1 Ifi205 Igf2bp3 Jcad Mpp1 Klhl13 Lmna Lrrc4c Lsr Lyplal1 Magi1 Map2 Map7 Mcm10 Mcub Minpp1 Mns1 Mpped2 Msrb3 Mttp Myh10 Myh13
Nacad Nbea Nccrp1 Nectin1 Neil2 Neo1 Ngfr Nhsl3 Nipa1 Nlgn3 Nrep Nrip3 Nudt11 Nup107 Olfm4 Olig1 Otof Otub2 P2ry6 Paics Palld Paqr9 Pard3 Pdk1 Pgap1
Pitrm1 Pklr Plek2 Plxna1 Podxl Ppic Ppp2r1b Prim2 Prnp Pros1 Prxl2a Psd2 Psmd1 Ptger3 Ptprg Ptpro Ptprr Rasd2 Reep6 Rhag Rnase4 Robo2 Rrm1 Rtn1 Ryk
Sec14l2 Sema5a Septin8 Sfrp4 Shtn1 Skint3 Slamf8 Slc1a4 Slc23a4 Slc39a8 Sox3 Spats2 Spef1 Spon1 Srxn1 Ssx2ip Stard10 Stat5a Stbd1 Stc2 Syt14 Tcaf1 Tceal8 Tchh Tifab
Tjp1 Tlcd1 Tlcd4 Tln2 Tmeff1 Tmem108 Tmem229a Tmem45a2 Tox2 Trib3 Trpa1 Trpc1 Tspan9 Ttll12 Ttll13 Ubac1 Ugt8a Uhrf1 Wdr81 Wdr86 Wdr91 Wwtr1 Zbtb46 Zcchc3 Zfp993

Down-regulated or lower (250):
Nlrc3, B3gnt9, Zfp61, Dok2, Fam174a, Ltbp3, Eomes, Igkv5-43, Lxn, Stat4, Ighd, Sidt1, Prkar2a, Ccl5, Tnfsf13b, Zfp455, Eid2, Cd274, Prf1, Igkv3-2, Lzts2, Nbl1, 5730596B20Rik, Rhbdd1, Mccc2,
Txnl4b, Zfp827, Ddn, Akr1e1, Cwf19l2, Srpk3, Aldh3b3, Egr3, Slc7a6, Tas1r3, Ndrg1, Tigit, Tox, Gzma, Zfp580, Zfp606, Serpinh1, Npepps, Atn1, Rpl3l, Tshz3, Pea15a, Pde2a, Tob1, Mtrr,
Dffb, Zfp788, Cyp4f13, Ncr1, Prkch, Eya2, Cma1, Cd247, Xlr4a, Zfp850, Gpat4, Klra7, Klra8, Spry2, Lax1, H2-Q5, Prss34, Hdc, Zfp110, Rhof, Gzmk, Cul9, Endov, 6820431F20Rik, H2-Q10,
Prkcq, Shfl, Ece2, Ctsw, Acvrl1, Fbxw8, Vegfc, Hoxa5, Igkv2-112, Pgap6, Adamts14, Plekhh3, Slc39a4, Slc9d1, Mpv17, Six5, Klc2, Zfp420, Tcf7, Klra9, Tbx21, Klk8, Chsy1, As3mt, Smad3,
Igkv3-4, Snx14, Hmgcs2, Klra1, Osbpl5, Gimap5, Sall2, 2610005L07Rik, Entpd4, Eme2, Igkv6-13, Zfp551, Synrg, Klrb1f, Cd96, Eml2, Gdpd1, Ighv13-2, Gata3, Ldaf1, Rgs3, Il18r1, Acad11, Decr2, Sytl3,
Pcgf2, Selenon, Ighv9-2, Serpinb9, Trbc1, Lrrc40, Mpzl1, Zfp74, Ccdc166, Zik1, Mtss2, Rnf43, Tmem128, Gm21811, Ptpn22, Hoxa9, Spata2l, Zfp683, Hoxa3, Serpinb9b, Txk, Chpf, Dach1, Gm21092, Nipsnap1,
Rhbdf2, Rflna, Gys1, Emp1, Hoxa6, Zfp772, Dmwd, Smim10l1, Klra4, Gm6483, Prrt1, Zfp251, Gabbr1, Tes, Hoxa2, Dusp9, Pnpla1, Nudt4, Fastkd3, Zfp579, Cmtr2, Fndc10, Klhl30, Ankrd13c, Zfp456,
Gm14295, Hoxa7, Dgka, Gm6637, Zfp629, Nrarp, F5, Nab2, Zfp954, Klre1, Zfp418, Cntnap1, Ptgs2, BC064078, Clip3, Gm10557, Dmpk, Timp2, Ca5b, Hsf4, Rsl1, Mag, Dtx3, Ppip5k1, Fubp3,
Ighv1-42, Blcap, Dhx38, Sh2d2a, Map3k10, AW209491, Baiap3, Zscan18, 2510002D24Rik, Clcn4, Faah, C8a, Polr3k, Ighv1-39, Sptan1, Ighv5-17, Nefh, Igkv4-91, Erich1, Ighv1-50, Klrb1c, Chd3, Il2rb, Dab2ip, Gimap3,
Mmut, Zfp369, Il18rap, Sytl2, Pear1, Arl4d, Klra13-ps, Adgrg3, Gbp8, Kcnab2, Mcpt8, Zfp974, Samd3, Mllt6, Lilrb4b, Rab28, Gm21769, Stx18, Irf2bpl, Pdgfb, Gm28308, Rbbp9, Angptl7, Marchf9, Fpgt

Study: GSE131588
